Gene set: Ethylene Glycol-352 mg/kg in Water-Rat-Bone marrow-3d
Species: Rattus norvegicus
Database: Enrichr library DrugMatrix
Set type: genes differentially expressed in rat or human cells and tissues after a compound
Resource: https://ntp.niehs.nih.gov/drugmatrix/

Up-regulated or higher (292):
Fbxl5, Otud3, Haao, Prph, Spon2, Mbd3, Sdf2l1, Vipr1, Rpl29, Map2k5, Mgat3, Ibsp, Hpn, Ptprn2, Pcyt1a, Fermt3, Srd5a3, Acta2, Or7a38e, Pld2, Khk, Fcnb, Zranb3, Src, Grik5,
Lamtor1, Lrrc41, Nrbp1, Plat, Rpl10a, ARD1, Apoa1, Mmp2, S100b, Copb2, Trim28, Dhrs1, Vps51, Capn15, Alox5ap, Mgat1, Pgap6, Echdc2, Nkg7, Adora3, Atp1a3, Lsp1, Pip5k1c, Rgr, Eif4a1,
Capg, S100a4, Git2, Eef1g, Ccr5, Tpsb2, Polr2i, Pklr, Slc7a7, Hp, Vsir, Pycard, Ppp4r3a, Psmc2, Unc119, Kmt2b, Thpol1, Ybx1, Prelid1, Daam1, Akap4, Id3, Crmp1, Rai14, Dpf1,
Arl4a, Septin5, Emc6, Arpc1b, Ndufb8, Bach1, Foxm1, Kti12, Pecr, Foxa3, Dusp2, Pabir1, Baat, Coa5, Fech, Glod5, Pom121, Creg1, Ncoa3, Gfra3, Isca1, Lcp1, Vom2r40, Smad5, Cotl1,
Gorasp1, Araf, Neu2, Limd2, Arf5, Vim, Isca2, Capn9, Card19, Dazap1, Polr2c, Slc14a2, RT1-Da, P2rx2, Asic3, Isg20l1, Cabp7, Slk, Il2rb, Sms, Popdc2, Tacr1, Mmgt2, LOC366772, Tp53,
Lyz2, Exoc3l4, Ppm1f, Vcam1, Ghdc, Faap24, Rrp7a, Abtb2, Taldo1, Pnrc2, Alox15, Grn, Atp6v1c1, Vamp2, Adora1, Gss, Ltb4r, Fmnl1, Dohh, Ctsh, Odc1, Trak2, Slc6a18, Rgs5, Hopx,
Gsta2, Eif4g2, Prg2, Slpi, Bloc1s2, Nptxr, Mcpt1, Tnf, Tuba1b, Rps17, P2rx7, Setd1a, Amfr, Rbm3, Inhbe, Atp5f1c, Atp5mc2, Ppp1cc, Tspan8, Lgals3, Gatad2b, Ptafr, Mov10, Suox, Septin2,
Abcb6, Pcna, Sert1, Hal, Jun, Rapsn, Tnfsf12, Scn4a, Katnbl1, Plac8, Smco4, Cyp1b1, Deaf1, Pcsk7, Pfkl, Nlgn2, Dapk1, Atp1b3, Eif3g, Nedd4, Spc24, Ppp1r18, Pts, Cndp1, Gtpbp2,
Lage3, Hrk, Stmp1, Gstp1, Orm1, Dusp14, Kcna2, Tat, Akr1a1, Musk, Bsg, Hemgn, Psme1, Mrps5, Cenpt, Vps29, Mgst1, Adam10, Rpl35a, Stx1b, Serpina3m, Prpsap2, Usp2, Abhd14b, Alpk3,
Cmtm7, Chst10, Apobec1, Serpini2, Pglyrp1, Kcnt1, Prf1, Tmem86a, Gphn, Aanat, Adra1b, Erp29, Ypel3, Lrba, Arhgap8, Hipk1, Ywhag, Rnaset2, Rabl6, Papss1, Adra2b, Chrna1, Degs1, F5, Psmd3,
Grm7, Msrb1, Nipsnap1, Srsf5, Ptpn7, Cyb561a3, Cxhxorf38, Slc14a1, Sars1, Ctdsp1, Psmd13, Mag, Lamp1, Cd320, Banf1, Zfp787, Rhoc, Laptm5, Med1, Arpc1a, Hmga2, Samm50, Gldc, Sdhb, Lrg1,
Adra1d, Pitpnm1, Gypc, Psmc4, Pkd2, Cnn2, Numb, Ppp1ca, Padi3, Pcmtd2, Pth2r, Ly6g6c, Efnb3, Slc4a1, Tfdp1, Ewsr1, Gda

Down-regulated or lower (308):
Fbl Actl6a Rpl12 Dus1l Chchd3 Pum3 Ucp2 Pacsin2 Hmgb2 Rpl10 Carhsp1 Ndufa5 H1f0 Cfl1 Gins1 Zc3h15-ps3 Bpgm Stt3b Lypla2 Cnp Eif4e Commd8 Prpf39 Mki67 Atp5mc3
Akt2 Gmfg Ndufa3 Tsc22d4 Rps15 Rps10 Atp2b1 Dync1li2 Diaph1 Memo1 Tmem50a Mrpl28 Acsl4 Txnip Clk3 Itpa Cdk1 Ubr7 Trim5 Gpbp1 Cib1 Nek9 Park7 Ywhah Ybx3
RGD1564906 Bzw2 Stard7 Rbm39 Pcbp1 Sod1 Ap1s2 Minpp1 Btg2 Vdac3 Snw1 Rbm17 S100a9 Chmp5 Dync1i2 Wdr13 Calm2 Runx1 Tmed9 Mrfap1 Txn1 Tyrobp Rb1 Macroh2a1 Tnfsf13
Ddx54 Haus4 Anp32e Cggbp1 Gpsm3 Ube2b Dnajc8 Zfand6 Arl2bp Uba2 Skap2 Sdcbp Tubb5 Churc1 Flna Dnajc9 Vdac2 Fmnl3 Bud31 Incenp Cdc42 Fbxo11 Atosb Hprt1 Nup107
Prps1 Ankmy2 Hk1 Snx5 Cs Lig4 Tmcc2 Stmn1 Notch2 Tada1 Rack1 Rbis Ppp1cb Usp33 Stradb Cd74 Xpo1 Wbp2 Mthfd2 Cdv3l1 Son Ptcd3 Topbp1 Mta2 Cul3
Rbm10 Uhrf2 Spop Gusb Stk10 Rsad2 Rps8 Rpl6 Prmt2ip Tubb4b Ctbp1 Hmgn1 Hmgn3 Ip6k1 Hnrnpm Atp5f1a Polr2g Ubl3 Ldha LOC120102456 Ldhal1 Slc30a9 Bnip3l Casp2 Fen1
Snrpel1 Rbbp7 Lcn2 Mrps12 Ca2 Rrm1 Zup1 Msl1 Alas2 Mfn2 Nfe2 HIAT1 Psmd2 Col10a1 Kmt2c Fem1b Gars1 Gripap1 Hnrnpk Ap2m1 Rnf10 Racgap1 Clns1a Ptpn11 Mknk1
Mier1 Glul Rpia Rpl39 Afg3l2 Rfc1 Rbm25 Hbs1l Ccl6 Zfp36l1 Snrpb Atp6ap2 Rnpc3 Prdx2 Cdk11bl1 Rps11 Rbbp6 Eri1 Xpo7 C1qbp Rpl23 Ankrd13c Hspe1 Mrpl18 Atg12
Cd2bp2 Pgam1 Arhgdib Ncapd2 Stk38 Lsm14a Pan3 Gpnmb Urod Cxxc5 Trappc13 Ptpn6 Alad Sec11a Tcp1 LOC685548 Ankrd10 Tomm22 Cd53 Tardbp Rps3a Rnpep Rsl1d1 Cbfb Sparc
Calm3 B3GNT1 Tfrc Ranbp9 Kdelr2 Lsm5 Emc10 Mmp14 Psma4 Acaa2 Sf3b2 Snrnp27 Slc40a1 Smarcc1 Gbe1 Psma5 Dnpep Rps6 Lyl1 Srsf11 Mrps30 Arl8b Rassf5 Cic Dusp7
Sub1 Arf4 Msl2 Rpp14 Rbm8a Rps19 Mkrn1 Baz1b Tmem14c Cops4 Smap2 Dhrs11 Zfc3h1 Tpt1 Cert1 Cr1l Cdca4 Rpsa Hspa8 Ube2j2 Tagln2 Ccna2 Dennd5a Snx3 Stag1
Top1 Cept1 Rnps1 Prr13 Furin Tspan3 Serbp1 Eif5 Sdf4 Pnrc1 Cdkn2c Hp1bp3 Pacc1 Fundc1 Ahcy Kel Lig1 Mrps33 Cdc50a Cltc Arhgap11a Prc1 Phb2 Snx2 Rps20
Anxa1 Zfp36l2 Zfp644 Nup93 Nup210 Cnot10 Wdr1 Selenof
